Gene list: Fenofibrate-215 mg/kg in Corn Oil-Rat-Liver-1d
Species: Rattus norvegicus
Database: Enrichr library DrugMatrix
Set type: genes differentially expressed in rat or human cells and tissues after a compound
Resource: https://ntp.niehs.nih.gov/drugmatrix/

Up-regulated or higher (330):
Abcd3, Acaa1b, Acaa2, Acadl, Acadm, Acadvl, Acat1, Acbd6, Acox1, Acox2, Acsl1, Acsl3, Acsl4, Acsm2, Adh1c, Adh4, Adh7, Adi1, Adora3, Adtrp, Ahcy, Aig1, Alas1, Aldh3a2, Anapc2,
Anpep, Apeh, Aqp7, Arf5, Arpin, Asns, Tat, Atp5f1d, Atp5mc1, Atp5mc3, Atp5pb, Atp5po, Atp6v1c1, Atp6v1f, Atrn, Babam2, Bbs2, Bcap31, Bcas2, Bckdhb, Bri3, Bsg, Btf3, Bzw1, C1qbp,
C5h1orf210, C5h1orf50, Cacna2d3, Ccs, Cct5, Cd63, Cdc42, Cdh17, Cdv3l1, Cela1, Ces1c, Chchd6, Chkb, Chpt1, Ciao2b, Cib2, Cidea, Cisd1, Cisd3, Clpx, Clu, Cmbl, Cops9, Coq7, Cox14,
Cox5a, Cpt1a, Cpt1b, Cpt2, Cr1l, Crat, Crot, Cstb, Cycs, Cyp17a1, Dars1, Dctpp1, Decr1, Degs1, Dgat1, Dhdds, Dhrs7, Dph3, Dpys, Dram2, Dusp11, Ebpl, Echdc1, Echdc2, Eci3,
Ehhadh, Eif2s1, Eif2s2, Eif4a1, Eif4ebp1, Enc1, Enpp2, Ephx2, Fabp1, Fabp7, Fads1, Fads2, Farsb, Fbxo21, Fbxo9, Fcf1, Fcgrt, Fmo1, Ftcd, G6pc1, Gadd45a, Gars1, Gc, Gchfr, Gfm1,
Glod5, Glyatl2, Gnmt, Grpel1, Gtf2b, Guk1, Gys2, Hacl1, Hadh, Hadhb, Herpud1, Hmgn1, Hprt1, Hsd17b2, Hsd3b7, Hspa8, Hspe1, Iars1, Immt, Isca2, Jade1, Kgd4, Klf15, Klf9, Kynu,
Lage3, Lamtor2, Ldha, Ldhal1, Lias, LOC120102456, LOC679725, Lrpprc, Lyplal1, Map2k5, Mbd3, Mbl1, Mcrip2, Mdfic, Me1, Mecr, Mgmt, Mgst1, Micos10, Mlycd, Mrfap1, Mrpl16, Mrpl17, Mrpl30, Mrpl43,
Mrps23, Mrps24, Mrps25, Mrps33, Mrps35, Mrps7, Msrb1, Mtarc1, Mtch2, Mterf4, Myo5b, Ncln, Ndufa10l1, Ndufa3, Ndufa5, Ndufb11, Ndufb5, Ndufb8, Ndufs7, Nedd4l, Nedd8, Nlgn2, Nme2, Npm1, Nr1i2,
Nr2f6, Nubp1, Nudt7, Nupr1, Orm1, Pacc1, Parl, Pdk4, Pef1, Pemt, Pex11a, Pex19, Pfdn1, Pfkfb1, Pgam1, Pgcka1, Pgrmc2, Pkib, Pkp2, Plekhb1, Pnpla2, Popdc2, Ppcs, Ppp1ca, Ppp1cb,
Prdx1, Psma2, Psma4, Psma6, Psmb7, Psmc1, Psmd13, Psmd2, Psmd3, Psmd6, Ptpa, Puf60, Pxmp2, Pxmp4, Rack1, Ran, Rbis, Rdh16, Retreg1, Retsat, RGD1564906, Rnls, Rpl10a, Rpl12, Rpl18,
Rpl32, Rpl6, Rps10, Rps11, Rps15, Rps17, Rps19, Rps20, Rps3a, Rps6, Rps8, Sar1b, Sars1, Scp2, Sdhb, Sdhd, Sephs2, Sh3gl1, Slc16a1, Slc22a7, Slc25a20, Slc25a33, Slc27a2, Slc3a2, Slc4a4,
Snw1, Sod1, Sorbs1, Stradb, Suclg1, SULT1C1, Sult1e1, Tacr1, Tarbp2, Tbca, Tcp1, Tfam, Timm10, Timm13, Timm21, Timm23, Timm8a1, Tm4sf4, Tmem126a, Tmem14c, Tmem256, Tmt1a, Tnfaip1, Tnfrsf9, Tp53i13,
Tpd52l2, Tprg1l, Trappc1, Trappc6a, Ttc1, Tubb4b, Txn1, Txnip, Tyrobp, Ube2b, Ubl4a, UGT1A6, Uqcc2, Uqcrc2, Urah, Use1, Usp18, Uxt, Vdac2, Vdac3, Vnn1, Vps25, Vps29, Wdr12, Wdr18,
Wdr83os, Xylb, Ywhah, Zfp354a, Zfp709

Down-regulated or lower (270):
Abat Abca8a Abcb11 Abcb6 Abcc6 Abi1 Acly Acss2 Agpat2 Akr1a1 Akr1c14 Akr1d1 Akr7a3 Alcam Aldh6a1 Amfr Ang Ankrd13c Aox1 Apcs Apoa1 Apoa2 Apoa5 Apoc1 Apoe
Arap1 Arhgef19 Asgr2 Asic3 Aspg Atp5f1a Atp6ap2 Avpr1a Azgp1 Baat C1qa C3 C4bpa Ca3 Canx Carhsp1 Cavin3 Ccdc47 Cd302 Cd74 Cdc50a Cdh1 Cdkn2c Cdo1 Cfi
Clp1 Cmc1 Cmpk1 Comt Copb2 Cp Cpb2 Cpeb4 Cpn1 Creld2 Crem Cth Ctsc Cxcl12 Cyb5a Cyp1a2 Cyp2a2 Cyp2c11 Cyp2c22 Cyp2c6 Cyp2e1 Cyp2f4 Cyp3a18 Cyp3a23-3a1 Cyp4f6
Cyp51 Dab2ip Dcxr Ddc Dgat2 Dhtkd1 Dio1 Dlc1 Dnajc3 Dnase1l3 Uox Dpyd Dstn Dynlt3 Ebp Eif4g2 Emc3 Enpep Ephx1 Esd F10 F5 Fahd2a Fasn Fbxw5
Fdft1 Fetub Fgb Fkbp11 Fth1 Gamt Gbe1 Gck Gclc Gclm Gda Ghdc Gne Gnpnat1 Grhpr Gsta2 Gstm1 Gsta3 Gucy1b2 Hal Hao2 Hmga2 Hmgcr Hmgcs1 Hp Hrg
Hsd17b6 HSD3B Hspa5 Id2 Idi1 Inhbe Insig2 Isyna1 Itih3 Itih4 Katnbl1 Kcna2 Kdelr2 Pnp Klkb1 Lcat Lipc LOC100125365 LOC120101643 LOC302085 Manf Maob Mat1a Mgat4b Mpc1
Mpnd Mrps5 Msmo1 Mtarc2 Mvd Mvk Myh9 Napa Nfe2l2 Nit1 Notch2 Nptxr Nr1h4 Nrep Nsdhl Nt5e Nudt4 Oaf Osgin1 Otc P4hb Pabir1 Pah Papss2 Pck1
Pdia3 Pdia4 Pdia5 Pgap6 Pgrmc1 Phlda3 Pkdcc Plaat3 Pmvk Pnrc1 Pold4 Pon1 Pon2 Ppa1 Ppp1r3c Prdx4 Prelid1 Prodh1 Prodh2 Psmc2 Psme4 Pts Rarres2 Rbm8a Rbp1
Rcl1 RGD1565157 Rida Rnase4 Rpl10 Rpl23 Rrp7a RT1-Da Sc5d Scarb1 Sdc2 Sdf2l1 Sec63 Selenof Selenop Serf2 Serp1 Serpina10 Serpina11 Serpina3c Serpina3m Serpina3n Serpind1 Serping1 Shmt2
Sigmar1 Slc10a1 Slc19a2 Slco1a1 Slco2b1 Smim14 Smpd1 Snrnp25 Sparc Spp2 Srd5a1 Srsf5 Stac3 Stard10 Stbd1 Sub1 Sult1a1 Sult2a1 Sumo3 Swi5 Tln2 Tm9sf2 Tmed2 Tmed7 Tmed9
Tmem150a Tmem176a Tmpo Tpsb2 Tram1 Tsc22d1 Tsku Tst Tuba1b Ugp2 Ugt2b15 Uso1 Vkorc1 Vps51 Vtn Wbp1l Xpo7 Zfp36l1 Znrf1
